Organism: Homo sapiens
Source: Harmonizome dataset CMAP Signatures of Differentially Expressed Genes for Small Molecules
Set type: small molecule perturbation
Association: gene-small molecule associations by differential expression of gene following small molecule perturbation
Measurement: gene expression by microarray

Increased expression (99):
- DHX35 (DEAH-box helicase 35)
- NSMF (NMDA receptor synaptonuclear signaling and neuronal migration factor)
- PDLIM7 (PDZ and LIM domain 7)
- SEC24D (SEC24 homolog D, COPII component)
- TRMO (tRNA methyltransferase O)
- PKD1 (polycystin 1, transient receptor potential channel interacting)
- ETV1 (ETS variant transcription factor 1)
- IKZF1 (IKAROS family zinc finger 1)
- CASP2 (caspase 2)
- HLX (H2.0 like homeobox)
- SMG7 (SMG7 nonsense mediated mRNA decay factor)
- RAB31 (RAB31, member RAS oncogene family)
- APOM (apolipoprotein M)
- ERN2 (endoplasmic reticulum to nucleus signaling 2)
- NEDD9 (neural precursor cell expressed, developmentally down-regulated 9)
- CIDEB (cell death inducing DFFA like effector b)
- GLUL (glutamate-ammonia ligase)
- PDE12 (phosphodiesterase 12)
- NPFFR1 (neuropeptide FF receptor 1)
- MUC3B (mucin 3B, cell surface associated)
- PLEKHO1 (pleckstrin homology domain containing O1)
- SREBF1 (sterol regulatory element binding transcription factor 1)
- GGA2 (golgi associated, gamma adaptin ear containing, ARF binding protein 2)
- FGFR2 (fibroblast growth factor receptor 2)
- MED6 (mediator complex subunit 6)
- ZNF500 (zinc finger protein 500)
- RUNX3 (RUNX family transcription factor 3)
- KIF5C (kinesin family member 5C)
- IRS2 (insulin receptor substrate 2)
- C1RL (complement C1r subcomponent like)
- SRD5A3 (steroid 5 alpha-reductase 3)
- SETDB1 (SET domain bifurcated histone lysine methyltransferase 1)
- CISH (cytokine inducible SH2 containing protein)
- PARVA (parvin alpha)
- SF3B3 (splicing factor 3b subunit 3)
- WT1 (WT1 transcription factor)
- SNRPN (small nuclear ribonucleoprotein polypeptide N)
- TNIK (TRAF2 and NCK interacting kinase)
- KRT34 (keratin 34)
- UBQLN4 (ubiquilin 4)
- GLYR1 (glyoxylate reductase 1 homolog)
- CD40 (CD40 molecule)
- MUC1 (mucin 1, cell surface associated)
- CREB3L1 (cAMP responsive element binding protein 3 like 1)
- HNF1B (HNF1 homeobox B)
- MAST4 (microtubule associated serine/threonine kinase family member 4)
- MT1X (metallothionein 1X)
- CRY2 (cryptochrome circadian regulator 2)
- MN1 (MN1 proto-oncogene, transcriptional regulator)
- ABLIM3 (actin binding LIM protein family member 3)
- APLP2 (amyloid beta precursor like protein 2)
- RAD52 (RAD52 DNA repair protein)
- CDKL1 (cyclin dependent kinase like 1)
- IL11 (interleukin 11)
- CXCL3 (C-X-C motif chemokine ligand 3)
- TEDC2 (tubulin epsilon and delta complex 2)
- FCF1 (FCF1 rRNA-processing protein)
- FBXL15 (F-box and leucine rich repeat protein 15)
- LAMC2 (laminin subunit gamma 2)
- RAP1GAP2 (RAP1 GTPase activating protein 2)
- PIGZ (phosphatidylinositol glycan anchor biosynthesis class Z (Gwada blood group))
- TRIM25 (tripartite motif containing 25)
- PLAT (plasminogen activator, tissue type)
- SAMD4A (sterile alpha motif domain containing 4A)
- NNMT (nicotinamide N-methyltransferase)
- ALDH6A1 (aldehyde dehydrogenase 6 family member A1)
- ATP11A (ATPase phospholipid transporting 11A)
- DAPP1 (dual adaptor of phosphotyrosine and 3-phosphoinositides 1)
- C1orf115 (chromosome 1 open reading frame 115)
- AKAP12 (A-kinase anchoring protein 12)
- SGSM2 (small G protein signaling modulator 2)
- IFI6 (interferon alpha inducible protein 6)
- ATP6V0E1 (ATPase H+ transporting V0 subunit e1)
- RANBP3 (RAN binding protein 3)
- SIRT3 (sirtuin 3)
- OTULINL (OTU deubiquitinase with linear linkage specificity like)
- CDKN1A (cyclin dependent kinase inhibitor 1A)
- PDLIM5 (PDZ and LIM domain 5)
- PER1 (period circadian regulator 1)
- FKBP5 (FKBP prolyl isomerase 5)
- PTBP3 (polypyrimidine tract binding protein 3)
- BBS9 (Bardet-Biedl syndrome 9)
- NDE1 (nudE neurodevelopment protein 1)
- NAV2 (neuron navigator 2)
- AXIN1 (axin 1)
- NOP16 (NOP16 nucleolar protein)
- DUSP1 (dual specificity phosphatase 1)
- MFSD6 (major facilitator superfamily domain containing 6)
- EFNB2 (ephrin B2)
- NAIP (NLR family apoptosis inhibitory protein)
- VPS35L (VPS35 endosomal protein sorting factor like)
- CPAP (centrosome assembly and centriole elongation protein)
- SULT1A2 (sulfotransferase family 1A member 2)
- ERG28 (ergosterol biosynthesis 28 homolog)
- EFNA3 (ephrin A3)
- RAB35 (RAB35, member RAS oncogene family)
- CIDEC (cell death inducing DFFA like effector c)
- TSPAN1 (tetraspanin 1)
- GAD1 (glutamate decarboxylase 1)

Decreased expression (99):
EAF2, IFI35, PPM1H, NPY1R, MAPKAP1, CTDP1, FPGS, MAST3, SLC38A12, PILRB, POLH, SNX15, PLAU, EFNA4, MANSC1, CCRL2, CLCF1, ANAPC2, MCMBP, BAK1, HIVEP1, KCTD15, PLK2, MSL1, SLC14A1,
DMXL1, MAPK3, PPL, BCL9, LRRC20, GLCE, DSC2, ZFP69B, UNKL, SCML2, NXPE3, TUBGCP5, ZDHHC18, CSGALNACT2, HMOX1, ATG2B, METTL25B, BCL11B, SUN2, ZMYM3, ABHD17B, VASP, TMEM242, IL7R, EGLN2,
NCBP3, LPAR6, POLR3D, CNTNAP1, PALMD, IL1B, ERCC5, TMEM254, NINJ1, TM7SF2, GDAP2, ARHGEF28, GPBP1L1, PLD2, SLC9A1, ABHD4, NECTIN2, POLR3F, NLK, ZNF552, DNA2, MBIP, RAD54L2, CLEC2B, SH2D4A,
THAP10, SETD1B, CCNE1, CLSPN, CBL, IFT56, ZNF165, ACTG2, GBX2, MTCL1, CENPC, SDC3, CHCHD7, IRS1, SPSB1, ERCC2, TM7SF3, SNAPC2, STK16, CITED2, CLEC16A, ZDHHC14, IRF2, TRAPPC6A

Gene list: methylprednisolone-7137
